Gene list: CPC008 PC3 24H-ncgc00182390-01-10.0
Species: Homo sapiens
Database: Enrichr library LINCS L1000 Chem Pert
Set type: genes differentially expressed after treatment with a drug or compound
Resource: https://clue.io/

Up-regulated or higher (102):
- AARS1 (alanyl-tRNA synthetase 1)
- ABR (ABR activator of RhoGEF and GTPase)
- ACAA2 (acetyl-CoA acyltransferase 2)
- ADH5 (alcohol dehydrogenase 5 (class III), chi polypeptide)
- AKT1 (AKT serine/threonine kinase 1)
- AMZ2 (archaelysin family metallopeptidase 2)
- ANGPT2 (angiopoietin 2)
- ANKRD12 (ankyrin repeat domain 12)
- APOE (apolipoprotein E)
- ASF1A (anti-silencing function 1A histone chaperone)
- ASXL2 (ASXL transcriptional regulator 2)
- ATP5PF (ATP synthase peripheral stalk subunit F6)
- AURKB (aurora kinase B)
- AZGP1P1 (AZGP1 pseudogene 1)
- BBS4 (Bardet-Biedl syndrome 4)
- BNC2 (basonuclin zinc finger protein 2)
- BRWD1 (bromodomain and WD repeat domain containing 1)
- CACYBP (calcyclin binding protein)
- CAMKK2 (calcium/calmodulin dependent protein kinase kinase 2)
- CARMIL1 (capping protein regulator and myosin 1 linker 1)
- CASKIN2 (CASK interacting protein 2)
- CD81 (CD81 molecule)
- CDC40 (cell division cycle 40)
- CDHR1 (cadherin related family member 1)
- CDKN2D (cyclin dependent kinase inhibitor 2D)
- CEP97 (centrosomal protein 97)
- CES2 (carboxylesterase 2)
- CHM (CHM Rab escort protein)
- CHPT1 (choline phosphotransferase 1)
- CIRBP (cold inducible RNA binding protein)
- CLN3 (CLN3 lysosomal/endosomal transmembrane protein, battenin)
- CNMD (chondromodulin)
- CYP2C9 (cytochrome P450 family 2 subfamily C member 9)
- CYP2W1 (cytochrome P450 family 2 subfamily W member 1)
- DKFZP434A062 (uncharacterized LOC26102)
- DLEU2 (deleted in lymphocytic leukemia 2)
- DNAI2 (dynein axonemal intermediate chain 2)
- DNPH1 (2'-deoxynucleoside 5'-phosphate N-hydrolase 1)
- DPT (dermatopontin)
- DPY19L2P2 (DPY19L2 pseudogene 2)
- EBAG9 (estrogen receptor binding site associated antigen 9)
- EDA2R (ectodysplasin A2 receptor)
- EP300 (EP300 lysine acetyltransferase)
- EPB41L1 (erythrocyte membrane protein band 4.1 like 1)
- ERLIN1 (ER lipid raft associated 1)
- EXOG (exo/endonuclease G)
- FASTKD5 (FASTK mitochondrial RNA regulator 5)
- GAPDH (glyceraldehyde-3-phosphate dehydrogenase)
- GLO1 (glyoxalase I)
- GNL3L (G protein nucleolar 3 like)
- HDGFL3 (HDGF like 3)
- HEBP1 (heme binding protein 1)
- IRS4 (insulin receptor substrate 4)
- ITIH4 (inter-alpha-trypsin inhibitor heavy chain 4)
- KNOP1 (lysine rich nucleolar protein 1)
- LAP3 (leucine aminopeptidase 3)
- NOX4 (NADPH oxidase 4)
- NPEPL1 (aminopeptidase like 1)
- NQO2 (N-ribosyldihydronicotinamide:quinone dehydrogenase 2)
- OGT (O-linked N-acetylglucosamine (GlcNAc) transferase)
- P4HA2 (prolyl 4-hydroxylase subunit alpha 2)
- PKLR (pyruvate kinase L/R)
- PLP1 (proteolipid protein 1)
- PLP2 (proteolipid protein 2)
- PLS3 (plastin 3)
- PLSCR2 (phospholipid scramblase 2)
- PLXDC1 (plexin domain containing 1)
- PLXNA1 (plexin A1)
- PMM2 (phosphomannomutase 2)
- PODXL (podocalyxin like)
- POLD4 (DNA polymerase delta 4, accessory subunit)
- POLR3F (RNA polymerase III subunit F)
- PRX (periaxin)
- PTK2B (protein tyrosine kinase 2 beta)
- REEP4 (receptor accessory protein 4)
- RFPL2 (ret finger protein like 2)
- RFX1 (regulatory factor X1)
- RGS5 (regulator of G protein signaling 5)
- RIMS2 (regulating synaptic membrane exocytosis 2)
- RNASEH2A (ribonuclease H2 subunit A)
- RPA1 (replication protein A1)
- RPL18 (ribosomal protein L18)
- RREB1 (ras responsive element binding protein 1)
- SERPINB13 (serpin family B member 13)
- SIKE1 (suppressor of IKBKE 1)
- SLC22A1 (solute carrier family 22 member 1)
- SLC29A1 (solute carrier family 29 member 1 (Augustine blood group))
- SLC3A2 (solute carrier family 3 member 2)
- SMC1A (structural maintenance of chromosomes 1A)
- SOX11 (SRY-box transcription factor 11)
- SPINK2 (serine peptidase inhibitor Kazal type 2)
- SPPL2B (signal peptide peptidase like 2B)
- SRPK3 (SRSF protein kinase 3)
- SSTR3 (somatostatin receptor 3)
- SYNGR3 (synaptogyrin 3)
- SZRD1 (SUZ RNA binding domain containing 1)
- TAF4 (TATA-box binding protein associated factor 4)
- TAFAZZIN (tafazzin, phospholipid-lysophospholipid transacylase)
- TNFSF13 (TNF superfamily member 13)
- USP15 (ubiquitin specific peptidase 15)
- WASHC3 (WASH complex subunit 3)
- ZKSCAN5 (zinc finger with KRAB and SCAN domains 5)

Down-regulated or lower (72):
- ABHD6 (abhydrolase domain containing 6, acylglycerol lipase)
- ADGRL4 (adhesion G protein-coupled receptor L4)
- ADRB2 (adrenoceptor beta 2)
- AFF1 (ALF transcription elongation factor 1)
- AKR1C1 (aldo-keto reductase family 1 member C1)
- ANK1 (ankyrin 1)
- ANKRD2 (ankyrin repeat domain 2)
- AOAH (acyloxyacyl hydrolase)
- ARSD (arylsulfatase D)
- ATP5MG (ATP synthase membrane subunit g)
- ATP6V1D (ATPase H+ transporting V1 subunit D)
- ATXN7L1 (ataxin 7 like 1)
- AURKA (aurora kinase A)
- BHLHE40 (basic helix-loop-helix family member e40)
- BLNK (B cell linker)
- BLOC1S1 (biogenesis of lysosomal organelles complex 1 subunit 1)
- BMP15 (bone morphogenetic protein 15)
- C2 (complement C2)
- CAPN3 (calpain 3)
- CAPNS1 (calpain small subunit 1)
- CAPRIN1 (cell cycle associated protein 1)
- CASP10 (caspase 10)
- CD164 (CD164 molecule)
- CD24 (CD24 molecule)
- CD55 (CD55 molecule (Cromer blood group))
- CD86 (CD86 molecule)
- CDC42 (cell division cycle 42)
- CDH17 (cadherin 17)
- CMKLR1 (chemerin chemokine-like receptor 1)
- CNOT4 (CCR4-NOT transcription complex subunit 4)
- CTSD (cathepsin D)
- DDX3X (DEAD-box helicase 3 X-linked)
- DHX9 (DExH-box helicase 9)
- DR1 (down-regulator of transcription 1)
- EID1 (EP300 interacting inhibitor of differentiation 1)
- EPRS1 (glutamyl-prolyl-tRNA synthetase 1)
- FEV (FEV transcription factor, ETS family member)
- FRK (fyn related Src family tyrosine kinase)
- FXYD6 (FXYD domain containing ion transport regulator 6)
- GABRA4 (gamma-aminobutyric acid type A receptor subunit alpha4)
- GABRP (gamma-aminobutyric acid type A receptor subunit pi)
- GNB1 (G protein subunit beta 1)
- GPR161 (G protein-coupled receptor 161)
- GRM4 (glutamate metabotropic receptor 4)
- GTF2F1 (general transcription factor IIF subunit 1)
- H3C11 (H3 clustered histone 11)
- HESX1 (HESX homeobox 1)
- HFE (homeostatic iron regulator)
- HOXD10 (homeobox D10)
- HTR2C (5-hydroxytryptamine receptor 2C)
- HTR3A (5-hydroxytryptamine receptor 3A)
- IKBKE (inhibitor of nuclear factor kappa B kinase subunit epsilon)
- INTS3 (integrator complex subunit 3)
- ITGB5 (integrin subunit beta 5)
- KIF3B (kinesin family member 3B)
- KIFBP (kinesin family binding protein)
- LBR (lamin B receptor)
- MAPKAPK2 (MAPK activated protein kinase 2)
- MEF2C (myocyte enhancer factor 2C)
- NRSN2 (neurensin 2)
- NRTN (neurturin)
- NUP133 (nucleoporin 133)
- OR7C1 (olfactory receptor family 7 subfamily C member 1)
- OXCT1 (3-oxoacid CoA-transferase 1)
- RAB31 (RAB31, member RAS oncogene family)
- RADX (RPA1 related single stranded DNA binding protein, X-linked)
- RETREG2 (reticulophagy regulator family member 2)
- SEC61A2 (SEC61 translocon subunit alpha 2)
- SMARCA4 (SWI/SNF related BAF chromatin remodeling complex subunit ATPase 4)
- SNTB2 (syntrophin beta 2)
- SPICE1 (spindle and centriole associated protein 1)
- TSPAN3 (tetraspanin 3)
